Set: BRD-A81541225_-666_A549_6.0_h_10.0_um
Species: Homo sapiens
Database: Harmonizome dataset LINCS L1000 CMAP Signatures of Differentially Expressed Genes for Small Molecules
Set type: small molecule perturbation
Association: gene-small molecule associations by differential expression of gene following small molecule perturbation
Measurement: gene expression by L1000 assay

Increased expression (101):
PLCB1 IL33R CCN1 MCL1 G0S2 ACSL1 ARG2 IFT57 PSAT1 VEGFA HERPUD1 RGS2 GRB10 APOLD1 ARHGEF2 CXCL8 HNRNPL CARS1 FHL2 ATF4 MME AREG IFI6 MAN1A1 SCGB1A1
MSMB DUSP6 H1-0 1060P11.3 HBEGF ZFP36L1 SERPINE1 NIBAN1 TARS1 ALDH1A3 CNN3 CEMIP ARHGAP29 NEBL EMP1 CAPG HLA-DQA1 SLC7A1 CYP1B1 NUPR1 SHMT2 PCP4 PYCR1 FABP4 CCN2
EPRS1 INHBA SRSF6 EIF2S3 PMAIP1 WARS1 FPGS CRISPLD2 BCL6 AARS1 MT1E DDIT4 AMOTL2 CEBPG AZGP1 NEAT1 GRB14 DDIT3 GADD45A MS4A1 STC2 GADD45B AKAP12 IGFBP5 ADIRF
BTG1 TSC22D3 CD44 PHGDH EIF5A CXCL2 TMEM158 NFIL3 ASNS DKK1 PHLDA1 RND3 SAT1 XBP1 EREG PCK2 PTGS2 ALCAM HNRNPH1 GARS1 SARS1 EFEMP1 YARS1 MAFF XPOT
CTSH

Decreased expression (35):
AURKA CCNF CDC25A COL4A6 DEGS1 DNAJA1 DNAJB1 EGLN3 ELP1 FASTKD5 FCGBP GNG11 HPGD HSPA1A HSPA8 KRT14 KRT17 KRT6B LAPTM4B LBH LYPD1 ME1 MLEC NSG1 OLFM1
PBX1 PI3 RPL38 RPS11 RUNX3 S100A7 S100A9 SATB2 SLPI VWA5A
